# LJP006 HCC515 24H-HG-5-88-01-10

Organism: Homo sapiens
Source: Enrichr library LINCS L1000 Chem Pert
Set type: genes differentially expressed after treatment with a drug or compound
Resource: https://clue.io/

Up-regulated or higher (92):
TIPARP SERINC3 POLR1D ANXA4 VAT1 SESN1 JUP SGK1 DEFB1 FGG SPATA20 RGL2 VTCN1 MAOA KRT4 LY6D UCP2 S100A14 TFF3 TM7SF2 TIMP3 NQO1 KCNJ15 TACSTD2 AQP3
TPP1 TP63 MTSS1 H2BC5 BEX1 CYP4B1 CYB5R1 GNG11 SPON2 MARCKS AKR1C1 ARMCX6 H2AC6 SDCBP CPD FXYD3 CD163 SCAMP1 MAGED1 CRIP1 IRF9 CEBPD CEACAM6 AKR1C2 MXRA7
TCTA COPS7A SLC38A2 EMP2 GSN PPL PIP4K2B TSC22D3 PYCARD NFE2L1 CCNG1 HMOX1 CAPN1 PIK3IP1 RHOBTB3 HSPA1A APLP2 EPHX1 CTSA SCGB2A2 LPAR6 IL6ST RPS4Y1 QPCT PDGFD
AMIGO2 ANK3 SCNN1A FABP4 DYNLT3 POLD4 MUC1 ALDH2 ABHD4 WWC3 NFATC3 NUPR1 S100A8 TTC39A CCL2 MAGED2 COMT

Down-regulated or lower (90):
- ASPM (assembly factor for spindle microtubules)
- DUSP5 (dual specificity phosphatase 5)
- KHDRBS3 (KH RNA binding domain containing, signal transduction associated 3)
- CXCL14 (C-X-C motif chemokine ligand 14)
- SLC20A1 (solute carrier family 20 member 1)
- CDCA8 (cell division cycle associated 8)
- SMCO4 (single-pass membrane protein with coiled-coil domains 4)
- MMP9 (matrix metallopeptidase 9)
- TIAM1 (TIAM Rac1 associated GEF 1)
- PCDH9 (protocadherin 9)
- MCM2 (minichromosome maintenance complex component 2)
- CCNF (cyclin F)
- APOBEC3B (apolipoprotein B mRNA editing enzyme catalytic subunit 3B)
- TUBB6 (tubulin beta 6 class V)
- SLC16A1 (solute carrier family 16 member 1)
- MCM6 (minichromosome maintenance complex component 6)
- BUB1 (BUB1 mitotic checkpoint serine/threonine kinase)
- CDC25A (cell division cycle 25A)
- DNAJC9 (DnaJ heat shock protein family (Hsp40) member C9)
- PSMG1 (proteasome assembly chaperone 1)
- CTPS1 (CTP synthase 1)
- CENPF (centromere protein F)
- FABP1 (fatty acid binding protein 1)
- CCNA2 (cyclin A2)
- PCK1 (phosphoenolpyruvate carboxykinase 1)
- CENPA (centromere protein A)
- RRM2 (ribonucleotide reductase regulatory subunit M2)
- GBP1 (guanylate binding protein 1)
- PDE4B (phosphodiesterase 4B)
- TYMS (thymidylate synthetase)
- BLM (BLM RecQ like helicase)
- NETO2 (neuropilin and tolloid like 2)
- CA1 (carbonic anhydrase 1)
- FOSL1 (FOS like 1, AP-1 transcription factor subunit)
- YKT6 (YKT6 vesicular SNARE protein)
- MCM10 (minichromosome maintenance 10 replication initiation factor)
- GAS1 (growth arrest specific 1)
- TRIP13 (thyroid hormone receptor interactor 13)
- LTF (lactotransferrin)
- ABHD6 (abhydrolase domain containing 6, acylglycerol lipase)
- ALDH1A2 (aldehyde dehydrogenase 1 family member A2)
- SLC16A3 (solute carrier family 16 member 3)
- TPX2 (TPX2 microtubule nucleation factor)
- IGFBP3 (insulin like growth factor binding protein 3)
- VRK1 (VRK serine/threonine kinase 1)
- FEN1 (flap structure-specific endonuclease 1)
- PBK (PDZ binding kinase)
- CDC20 (cell division cycle 20)
- ORC6 (origin recognition complex subunit 6)
- RUBCNL (rubicon like autophagy enhancer)
- DLGAP5 (DLG associated protein 5)
- TRBC1 (T cell receptor beta constant 1)
- TCL1A (TCL1 family AKT coactivator A)
- DTL (denticleless E3 ubiquitin protein ligase adapter)
- TGM2 (transglutaminase 2)
- NCAPH (non-SMC condensin I complex subunit H)
- FABP7 (fatty acid binding protein 7)
- RAD51 (RAD51 recombinase)
- COL3A1 (collagen type III alpha 1 chain)
- TMEM158 (transmembrane protein 158)
- GPER1 (G protein-coupled estrogen receptor 1)
- GINS1 (GINS complex subunit 1)
- U2AF1 (U2 small nuclear RNA auxiliary factor 1)
- RGS2 (regulator of G protein signaling 2)
- DUSP1 (dual specificity phosphatase 1)
- NASP (nuclear autoantigenic sperm protein)
- MMP12 (matrix metallopeptidase 12)
- ADAMDEC1 (ADAM like decysin 1)
- PLK1 (polo like kinase 1)
- COL9A3 (collagen type IX alpha 3 chain)
- SLC4A4 (solute carrier family 4 member 4)
- KIF15 (kinesin family member 15)
- ASF1B (anti-silencing function 1B histone chaperone)
- PHLDA2 (pleckstrin homology like domain family A member 2)
- GAL (galanin and GMAP prepropeptide)
- MYBL2 (MYB proto-oncogene like 2)
- TNC (tenascin C)
- IGLL1 (immunoglobulin lambda like polypeptide 1)
- AURKA (aurora kinase A)
- HNRNPAB (heterogeneous nuclear ribonucleoprotein A/B)
- MCM4 (minichromosome maintenance complex component 4)
- GRIA2 (glutamate ionotropic receptor AMPA type subunit 2)
- KIF18B (kinesin family member 18B)
- ADAMTS1 (ADAM metallopeptidase with thrombospondin type 1 motif 1)
- TNS1 (tensin 1)
- SERPINE2 (serpin family E member 2)
- LUM (lumican)
- KIF14 (kinesin family member 14)
- MKI67 (marker of proliferation Ki-67)
- PLA2G2A (phospholipase A2 group IIA)
